Gene set: Lead (II) Acetate-2 mg/kg in Saline-Rat-Kidney-5d
Species: Rattus norvegicus
Database: Enrichr library DrugMatrix
Set type: genes differentially expressed in rat or human cells and tissues after a compound
Resource: https://ntp.niehs.nih.gov/drugmatrix/

Up-regulated or higher (310):
Tff3 Acadm Gpx2 Amfr Serpini2 Kiaa1191 Gamt Comt Cpq G6pc1 Nit1 Srsf5 Plpp2 Slc38a3 Nme2 Calm3 Ciapin1 Plpp3 Slc17a5 Smim14 Pccb Smad5 Hp1bp3 Ttyh3 Id3
Tubb4b Agtrap Cltrn Slc19a1 Tacstd2 Clp1 Ankrd13c Ctsd Rab5if Ftcd Rab11a Rnh1 Nherf1 Cxcl11 Psmd11 Tmbim6 Mob4 Pacsin2 Mlycd Hadhb Ctbp1 Gtf2h5 Tmem82 Spp1 Hdac6
Rad23b Rack1 Mrfap1 Ube2b Spp2 Crym Acadl Cib1 Ppp1r1b Cotl1 Tbc1d10a Slc22a18 Ppm1b Plac8 Dcn Gclm Spcs3 Psmd6 Rbp1 Adtrp Slc7a9 Rraga Pold4 Clta Src
Fbp1 Cideb Slc25a10 Slc3a1 Maf Plau Adam10 Sumo3 Akr7a3 Ldhal1 Pgam1 Clcnka Amacr Cdc42 Sdcbp Akr1b1 Emc3 Neurl2 Akr1b15 Dgkg Hk1 Ccl6 Slc22a1 Prdx1 Mogs
Popdc2 Klk1b3 Phb2 Ppfia4 Mpc1 Znrf1 Selenbp1 Vdac2 Pck1 Acox1 Adora3 Lactb2 Ndrg1 Psma5 Swi5 Slc31a2 Slc7a12 Ldha Enpep Psma6 Ephx2 Hmgn3 Mgll Lamp1 Bpnt1
Kynu Cbx6 Hspa8 Ptgds Faap24 Sc5d Rheb Eef2 Adi1 Cpt1a Cnnm3 Hadh Apcs Slc22a5 Kmo Eci3 Adam15 Pts Rnf7 Gsr Cox5a Wdr13 Pex11a Bdh2 Cyb5a
Me1 Abcc4 Mat2b Ppp1cb Scnm1 Ces1c Rfk Anpep Spon1 Nfe2l2 Fth1 Slco1a1 Bri3 Upb1 Calm2 Entpd4 Canx Acaa1b Plat Pbld1 Acsl1 Ranbp1 Slc3a2 Hand1 Suclg1
Epcam Cela1 Hspa4 Pttg1ip Ethe1 Slc13a2 Rmnd5a Tmem150a Pgrmc1 Aph1a UGT1A6 Cavin1 Cdc42bpb Ibsp Nudt21 Tmed4 Ctsl Bbs2 Xxylt1 Haao Cyb5b Pxmp4 Vnn1 Psma2 Slc25a20
Hacl1 Selenop RGD1564906 Gstp1 Stt3b Nlgn2 Lrp2 Txn1 Gk LOC103690178 Gstm1 Gsta3 Slc16a1 Cbs Pdia3 P4hb Srrm2 Atp5pb Igfbp3 Plpbp Serp1 Chpt1 Dram2 Tpt1 Gdf15 Ugdh
Gsta2 Hnmt Kti12 Atp6v1f Acads Dgat2 Snx3 Eml2 Shisa5 Acaa2 Mtarc2 Txnip Ehhadh Slc25a52 Rnf19a Slc37a4 Dhtkd1 Hsbp1 Hnrnpa1 Slc22a12 Ak3 Espn Napa Clic4 Gstt1
Sult2a2 Rhoc Csrp1 C18h18orf32 Acadvl Litaf Vdr Ghdc Ece1 Ephx1 Arhgap18 Nedd8 Slc27a2 Glyatl2 Egf Wbp1l Slc25a3 Sephs2 Csad Arf5 Sar1b Hprt1 Hspb6 Mgst1 Tacr1
F3 Sptbn1 Tmem9b S100a4 Slc25a25 Oplah Gda Ndfip1 G0s2 Lrpap1 Nudt4 Rap1gap Lgals3bp Atp1b3 Minpp1 Thada Tram1 Pdk2 Nek7 Hmga2 Ip6k1 Pklr Incenp Decr1 Kank1
Stmp1 Cdh1 Ubqln1 Sypl1 Rps6 Mrps5 Bsg Kcna2 Rbpms2

Down-regulated or lower (290):
Aadat, Abhd17c, Abtb2, Acp6, Acta2, Acy1, Adamts1, Adss2, Auh, Akap17a, Akr1a1, Alas2, Alb, Aldh6a1, Anp32a, Ap2m1, Apoc1, Apoe, Apoo, Arl2bp, Aspa, Atp1b1, Atp5f1a, Atp5f1c, Atp5mc1,
Atp5mc3, Atp5mf, Atp5po, Atp6ap2, Atp6v1c1, Banf1, Bckdhb, Bkgd, Btbd2, Btf3, C13h1orf115, C1h11orf58, C5h1orf210, Ca2, Calb1, Calml4, Ccn2, Ccng1, Cd74, Ceacam9, Cept1, Cfl1, Cisd1, Cndp1, Coa5,
Col4a5, Col6a3, Cops4, Cops6, Cops9, Copz1, Cpeb4, Cryab, Cryz, Csde1, Cstb, Ctsh, Cxcl12, Cxcl16, Cycs, Cyp2e1, Dcxr, Ddc, Defb1, Depp1, Dhrs1, Diaph1, Dnpep, Dpp4, Dpp7,
Dus1l, Dusp2, Dusp7, Echs1, Eef1b2, Eef1g, Ehd1, Eif3a, Eif4g2, Eps8, Etnk1, Fads1, Fahd2a, Fbln5, Fkbp5, Flna, Folr1, Fuom, Fxyd2, Galm, Gatm, Gclc, Gdi2, Gipc2, Glod5,
Glul, Gnb1, Gnpnat1, Gnptg, Gpha2, Gpx3, Hao2, Herpud1, HIAT1, Hikeshi, HIST1H4B, Hmgn1, Hnrnpm, Hopx, Hp, Hsd11b2, Hspa5, Hspe1, Idh3g, Igfbp5, Igsf11, Immt, Irf2bpl, Ivns1abp, Katnbl1,
Khk, Klf6, Klf9, Pnp, Kmt2b, Kmt5a, Krt7, Lage3, Lamtor2, Ldhb, Lgalsl, LOC100125365, LOC302085, LOC685548, LOC690109, Lsm5, Luc7l2, Manbal, Map4k3, Mdh2, Mgp, Micos10, Mif, Mrpl15, Mrpl16,
Mrpl28, Mrps12, Mrps35, Msmo1, Msrb1, Myh9, Nap1l4, Nat8f3, Ncbp1, Ndufa10l1, Ndufa3, Ndufa5, Ndufaf7, Ndufb5, Ndufb7, Ndufs7, Nit2, Nnt, Npm1, Nr0b2, Nrep, Nudt16l1, Odc1, Osgin1, Ostf1,
Otud4, Oxa1l, Pacc1, Pah, Palm2akap2, Park7, Paxx, Pcbp1, Pcca, Pcolce, Pdzk1ip1, Pecr, Per1, Perp, Pgap6, Pgk1, Pmvk, Ppp1ca, Ppp1r12c, Prdx2, Prodh2, Prph, Psat1, Psmb4, Psmb7,
Psmd2, Psmd4, Psme1, Psph, Pyroxd2, Rbbp6, Retsat, RGD1561181, Rhoa, Rin2, Rnps1, Rpl12, Rpl23, Rpl29, Rpl6, Rps10, Rps15, Rps17, Rps19, Rps20, Rps3a, Rrp7a, Rtcb, Sae1, Samm50,
Sat2, Scoc, Sdhb, Sdhd, Selenof, Septin4, Serf2, Sfrp2, Sgta, Skap2, Slc22a2, Slc25a33, Slc4a4, Slc66a2, Slc6a8, Slc7a7, Smagp, Smpd1, Snw1, Sod1, Son, Sorbs1, Sparc, St3gal5, St3gal6,
Stard7, Stat3, Stmn1, Sult1c2a, Tagln, Tagln2, Taldo1, Tceal9, Tcp1, Tgm2, Thnsl2, Tln2, Tm9sf1, Tmed9, Tmem252, Tmem39b, Tmlhe, Tnfsf12, Tns1, Top1, Tpcn1, Tpm2, Trappc1, Trappc2, Trim28,
Trim35, Tsc22d1, Tsc22d3, Tspan3, Uqcrh, Urod, Vdac3, Vim, Vkorc1, Wdfy1, Wdr1, Ybx3, Zc3h15-ps3, Zfp36l2, Zfx
